Organism: Homo sapiens
Source: Enrichr library Sciplex Drug Perturbation Signatures 2025
Set type: genes differentially expressed after treatment with a drug or compound
Resource: https://jaspar.elixir.no/

Up-regulated or higher (499):
RPS4X, PICALM, EREG, MAPKAP1, EPB41, LITAF, XIAP, SQSTM1, DHCR7, C3, AGPS, SAMD4A, RPN2, ATP6V0E1, FHIT, RARB, SKIC3, TNFRSF10D, GOLGA2, SET, ITSN2, HECTD1, NACA, SBF2, VPS13C,
STOM, HECTD4, ARSD, RPS13, ARL6IP5, RPLP0, P4HB, AFTPH, SPG11, MYADM, MAPK6, RPS9, PIK3C2A, BAZ2A, HIP1, LRPPRC, NPLOC4, TM7SF3, GPC6, PAWR, CA8, SOX9, MTHFD1L, XPC, UBA52,
CDPF1, GCH1, MLXIP, FAM107B, CXCL5, CXCL2, CAMK1D, PARD6B, FAU, KIDINS220, GOLGA3, COPA, RIN2, ITGAV, INO80D, ZZEF1, TNFRSF10B, TP53, DNAJC7, NDUFAF6, CST3, SPTAN1, MAP2K3, TCP11L1, SMC5,
CLU, IGFBP3, GPRC5A, ROBO1, MFSD6, TRIP4, TRIM66, BTN3A3, FLNA, UBE2D3, QKI, PTGES2, ANKRD11, ZNFX1, TMEM165, OLA1, YWHAZ, RASEF, MDM2, ACTR3, ASAP1, COPB1, RAB3IP, LSG1, LHFPL2,
SP3, GLS2, PDLIM1, DARS1, COPB2, ZBTB1, ENSA, ACOT9, NRIP1, RPS8, RPS24, BRD4, VRK2, CRIM1, SARAF, CAVIN1, TMCO1, RPS27A, SLC41A2, WNT7B, RARRES1, OSTM1, RTN4, EEF2, POLR2A,
MSN, CLIC4, ENAH, CASK, TRIO, GPHN, SFTPA2, AFF4, GRN, ATP8B1, CPEB2, ITCH, BAZ1A, CDV3, KPNA6, TMEM192, FBXO22, METTL16, RIPK2, BTG1, MRPL13, RPS18, SNX1, PPP2CB, SOS1,
TMOD3, CLTC, RPL29, ATAD1, CERT1, RNF130, BIRC6, DERA, MLEC, IFNGR2, RND1, TXNRD1, NINJ1, KRT8, NRDC, TIPARP, NAMPT, RPS16, ECPAS, RNF10, AKAP13, PLEC, CADM1, ITPKC, IFNAR2,
GSK3B, PDZD8, AHNAK, PLEKHG2, RFX2, PPP1R12A, RAP1B, RBPMS, KAT6A, ANXA11, ZFC3H1, RPS27L, MYH9, RPS6, TPM1, IL6ST, BICC1, FDFT1, ARHGAP42, RPL12, GRB2, HELZ, VIM, RPL23A, SEC31A,
EGFR, CDK6, OPTN, NOCT, ANO6, RPLP2, VPS53, BAX, DEAF1, POLH, PELI1, RAB1A, ACTG1, ZNF106, UBE2H, SEC24A, CLIP2, RAI14, ADAM9, TANC1, RPL38, YME1L1, SQLE, SOD2, BCL2L1,
RACK1, ABLIM1, RPS5, WDR41, MYO1D, TGFB2, CFLAR, SRRM2, ARIH1, TTC17, ARHGEF12, PPP1R12B, LARP4, CENPB, PNPLA8, ZFP36L1, DENND4A, DRAM1, ACTN4, ACYP2, PERP, ZNF586, DENND4C, CLTA, TNFAIP8,
IRAK2, CANX, PABPC1, TEX9, ANXA2, FASN, TAF15, RPS15, RPL15, TKT, SAV1, RPL27A, NPEPPS, EXOC6B, ADAM10, SPG7, NUMB, NSD1, PPP4R3B, RELB, ACTR2, RNF145, FAM168B, CEBPD, FOXO1,
CD63, ATP2B1, YBX3, BLVRB, RPL13A, CYFIP2, USP8, TNFRSF10A, MICU1, TRIM56, SLC25A37, PHPT1, TNFAIP1, SEPTIN9, RPL19, SLC7A5, RHOT1, MAP3K8, FBXO11, SPTBN1, PILRA, FGD6, GOLPH3L, ATP5MC2, MACF1,
FAT1, PATJ, CD44, DIAPH1, AEBP2, RPL37A, ATP1B1, NEO1, LASP1, CD81, NFKB2, RPS11, TMEM97, VPS72, ARHGAP5, NPHS1, ACTN1, RPS29, MEGF8, GSTK1, LTBP1, TPT1, PLEKHA1, PIP5K1A, NFKB1,
TANK, TOR1AIP2, ELF3, TMBIM6, PGK1, VCL, ALPK2, SPPL2A, P4HA1, TPM4, EIF3H, LDLR, ARFGEF2, TRIP11, RPL32, SMAD3, PLD3, CAPN2, CSNK1A1, CLIP1, PLEKHB2, SCD, MYL6, GPRC5B, APTX,
CXCL3, TTC19, JAK1, DCDC2, NUFIP2, ASH1L, PAN3, CA12, ESYT2, MBNL2, REV3L, UBXN4, HNRNPC, UGCG, PLS3, IKBIP, DOCK10, RPS19, DAD1, SDC4, COX4I1, DHX34, STAT3, MON2, IBTK,
MYO1B, HIF1A, DNHD1, MKNK2, ABCA5, LMNA, TBK1, GOLGB1, ABHD2, FAF2, PALLD, PSME4, TRPM7, PCM1, CD59, GPX2, RPS21, BMPR2, RPL23, PTBP3, IRF1, MAN2A1, MAVS, METAP2, PLPP1,
REEP3, RPS3, RAB11FIP1, MINDY2, UBE2Z, SPPL3, PLOD1, HNRNPR, RPL30, WDFY1, IGSF11, EPHX1, ROCK2, RPLP1, ARPC2, MKLN1, RPL31, RPL37, CPEB4, S100A10, ITFG1, IQGAP1, SYTL2, PELI2, MTMR12,
ABTB2, TAPBP, GBE1, NAP1L1, KRCC1, MBNL1, TBC1D5, PSMD5, ZMAT3, NEMF, GPBP1, UBC, FAM177A1, TM4SF1, ATP2A2, PLA2G4C, RNASE1, CEMIP2, SUCLG1, ANKRD13C, GFPT2, SEMA4A, RPS14, APPBP2, HSPA8,
NUAK2, SPAG9, FBXL5, PCGF5, REL, TACC1, CSNK2A2, ITM2B, HSPB1, NR3C1, RPL7A, B2M, HMGCS1, SLFN5, TNIP1, KMT2E, MAML2, KTN1, ZBTB38, IFFO2, RPS2, PTP4A1, UBXN2A, BNIP3L, ALCAM,
ZBED5, ANKRD33B, PTK2, SERTAD2, LUZP1, SCAF11, DSTN, PLOD2, BECN1, USP9X, RASGRP3, TSG101, RPL8, SPATA6L, NFKBIZ, SPATS2L, FNDC3A, CDC50A, SIRT2, ADAM32, RPL18, NCOA7, GOLGA4, CTNNB1

Down-regulated or lower (500):
RBFOX3, PKM, TAOK1, UBE4B, PLA2G4A, VMP1, ASPH, CDC42BPA, HJURP, MKI67, EGR1, BICD1, TM4SF4, FAM193B, CPT1A, PCDH9, GAPDH, PSD3, KYNU, NUCKS1, TUBA1B, ANK3, KNTC1, EPS15, CSTPP1,
DLGAP5, DAPK1, BAZ1B, HSP90B1, AXL, PAPPA, ENOSF1, FANCA, SLC35D2, BSG, KANK1, NRCAM, BIRC5, NPAS2, MAP7, CENPF, CPNE4, SIK3, LGALS3BP, ABCC2, KPNB1, PRKCE, CACNA2D1, ALDH2, RAD18,
AURKA, NCAPG, MED13, FGFR1, OGA, RBFOX2, MAML3, LGR4, ARHGEF28, TBCD, CYP4F3, IGF1R, ZNF518A, DENND5B, ADNP, AKT3, UNC13A, DOCK5, PARD3, ATAD2, MIA3, TNFRSF1A, SEMA3A, LDLRAD4, KIF13A,
BCAS3, KRT7, LAMB1, TK1, SLX4IP, USP37, LY6E, CEP112, BASP1, R3HDM1, GINS1, ST6GAL2, OSBPL10, TMCC1, SYT17, FGD4, SLC22A3, MAP3K20, KIF11, ARID1A, TMSB10, RHOBTB1, ZMYND8, TOP6BL, RGS17,
AUTS2, SERINC5, DUSP4, KIAA1958, ABI1, ASXL2, MYO5C, AVPI1, DTL, COL18A1, TCF25, SPIDR, TRAPPC9, RAD9A, ARHGAP26, ZNF609, KRT81, PHIP, SMARCC1, UBE2K, SLC39A11, MUSK, NEDD4, APP, GRIN2D,
KANSL1, TM4SF20, KAT6B, PHLPP2, INTS2, PLCB1, LRMDA, H4C3, ANKFY1, TPX2, SINHCAF, DHDDS, NFAT5, P3H4, BLM, ACACB, PTMA, SFXN5, ITGB1, CDC42BPB, TTC28, THADA, RAB10, TNPO1, EGLN1,
RHPN2, R3HDM2, XRCC5, BPTF, NEIL3, COX8A, NHP2, PTPN12, CMIP, AKR1B10, ZNRF3, EML4, RORA, SMAD6, TOP2A, PDE7A, FBXO17, NHS, TCF12, KCNT2, FANCI, FLNB, ASAP2, MUC5AC, BRIP1,
KIF20B, KIF18B, AOPEP, NTN4, WDFY3, TMPO, PTGR1, GCLM, LTBP4, UBE2E2, ZFAND3, MAGI2, COL5A2, PRR11, EHBP1, MCM4, DST, RABGAP1L, AKAP12, WDR62, DYRK1A, PLD5, CKAP4, SIPA1L3, CALR,
IARS1, SLC4A7, DNM1, GALNT10, S100A4, FANCD2, RBL1, ARHGAP18, RSPO3, CEACAM6, EIF4G3, WAC, GRAMD1A, CEMIP, MBD5, LUC7L, PRKD1, BTBD7, XPOT, RTTN, STK32B, FADS2, NTRK3, UBASH3B, ZBTB20,
RNF213, PDE4B, MUC5B, MLLT3, FN1, CALM2, HDAC4, FAM168A, PHGDH, SLC23A1, GPATCH8, CPSF2, SHANK2, NCOR2, PACS1, CD151, PDE4D, SLC7A11, HP1BP3, LDLRAD3, RFWD3, ZCCHC7, SIDT1, ALDH3A1, CENPE,
PUS7, SETBP1, CNTNAP3B, SDC1, EIF4G1, DLGAP3, SNAP25, UBE2O, PRIM2, CLASP1, WNK1, FAM193A, CSE1L, SLC12A2, RCOR1, SSH2, FOSL1, ARL4C, STIL, CPLX2, ZFP64, SPSB1, ZRANB3, MAP3K21, COL26A1,
PCDHB16, NFIA, PTPRM, PDK4, RBM3, MTUS1, ZSWIM6, CMTM8, GRAMD1B, MELK, ANP32A, CYP24A1, CEP128, D2HGDH, PDE10A, NUP153, GNPDA1, TUBB, DIAPH3, BMP6, DCBLD2, CMSS1, PAQR5, SH3PXD2B, GNAQ,
EDARADD, CCDC57, RNF217, CAMK2D, GABRB3, CCND1, LPP, EVA1C, KIFC3, C5, CUX1, SFXN1, EXOC4, NINL, KIF14, LMNB1, JARID2, AKR1C2, LCLAT1, KIF21A, ITGA3, ZFHX3, PRKCA, NHSL1, ARL15,
FAM13B, FOXK1, KIF4A, HSPA5, DNAAF9, CLDN2, RTN3, CNTN1, ARHGAP29, MED13L, PIR, ANLN, XPO1, ARHGAP11B, SMOX, TUT4, KPNA2, LYRM4, ALDH1A1, ABCC4, RSF1, MYO1E, SKA2, FMNL2, ECT2,
CRTC3, INPP4B, SGO2, GSR, MYO10, FBXL20, KIAA0319, AFG2A, ATAD5, PDE3A, NF1, SMC4, SKIL, RICTOR, NRG1, NFIB, MISP, SIN3A, ZMAT4, PAFAH1B3, KRT19, NR6A1, PPIB, SNX25, AKR1C1,
TP63, BRCA1, IQGAP2, SEMA4D, SCMH1, PMEPA1, MPHOSPH9, ADCY8, CNTRL, EMSY, CHD1L, IRS2, TFDP2, NSD2, LMBR1, CEP135, RAD51B, NSMCE2, CSGALNACT1, SLC35F3, ENO1, POU2F1, SRPK1, PDE8A, DCAF6,
FAM222B, TBC1D14, GTSE1, RPH3AL, CNNM2, WWTR1, SPRED2, DGKD, DCUN1D4, VCAN, PDE7B, GMPS, HMGA2, GRB14, FILIP1, PBX1, SLC38A2, GPCPD1, PRC1, PLEKHH2, EHMT1, CHLSN, PDLIM5, PAPSS2, SPATS2,
SRBD1, ALG8, FRAS1, ZMYM2, AGR2, CACNA1D, GMDS, COG5, ABCC3, PPARG, THSD7A, ABTB3, NCOA3, SH3PXD2A, MAPK1IP1L, NFATC2IP, ITGB5, SHLD1, TESC, RPRD2, MIS18BP1, LARGE1, GTF2I, IGF2BP3, ASPM,
ELF2, IGFBP4, ABCC1, LRP8, RNF19A, SMYD3, ALDH7A1, EIF5AL1, MAP1B, NR4A1, ANTXR1, PDXK, CCDC91, WDPCP, SOAT1, TPI1, DIP2B, THSD4, PRKDC, GATAD2B, PRTG, NCAPD2, DKK1, TCF7L2, HDAC8,
LLGL2, ITGB4, DNAJC5, WWOX, GCLC, TUBD1, CCND3, TSEN2, TACC2, SUCLG2, LARP1, RABL6, CADM2, DNA2, HSD17B11, HACD3, SEMA3C, PRRC2B, SH3RF1, SMIM44, PYGB, SCN9A, MTA3, ETV4, HIPK2

Set: A549 HESPERADIN 10UM 72H
